Fostamatinib (disodium hexahydrate)_HCT15
Homo sapiens, Harmonizome dataset Tahoe Therapeutics Tahoe 100M Perturbation Atlas

Fostamatinib (disodium hexahydrate) perturbation in HCT15 cell line (Tahoe Therapeutics)

Set type: drug perturbation
Association: gene-drug perturbation associations by differential expression of gene following drug perturbation
Measurement: gene expression by RNA-seq

Increased expression (100):
PTMA, GAPDH, GBE1, HSP90B1, HSPA5, RPS8, TPT1, P4HA1, PGK1, ANKRD12, RPL37A, RPS3, RPS6, EIF1, S100A10, ENO1, RPS12, PLOD2, ZNF292, PNISR, MXI1, NPM1, DDIT4, ARL6IP1, RPL26,
BNIP3L, PRELID2, RPS2, RPS27A, RPS19, RPLP2, TMTC2, B2M, RPL18, RPL4, RUNX1, PRKRIP1, RPLP0, RPL11, RPS29, H1-4, MT2A, NUCKS1, RPL31, ATF4, RPL36, HELZ, SLC2A3, OGA, TOP2A,
TAF15, RPL12, SFXN1, ERC2, SEPTIN7, SET, WSB1, RPL34, PLAUR, MTHFD2, GCC2, FTL, MAP3K2, PFKFB4, HNRNPH1, POFUT4, ERRFI1, RACK1, KIAA1217, ACBD3, KPNB1, TMEM263, RPLP1, S100A9, RPL19,
RPS17, RPL9, RPL7A, GARS1, KTN1, RPL23, DDX17, EIF2AK1, PLEKHA2, FAM162A, RRM2, NAP1L1, RPS21, GNAS, RSRC2, RNF24, RPL32, RAB6A, PABPN1, SF3B2, FDPS, RPL35A, SOS1, GOLGA4, RPL5

Decreased expression (100):
- FAT1 (FAT atypical cadherin 1)
- EGR1 (early growth response 1)
- LOC112694756 (uncharaterized LOC112694756)
- EZR (ezrin)
- PHLDA1 (pleckstrin homology like domain family A member 1)
- NFAT5 (nuclear factor of activated T cells 5)
- ARF4 (ARF GTPase 4)
- SRRM2 (serine/arginine repetitive matrix 2)
- NDRG1 (N-myc downstream regulated 1)
- TENM3 (teneurin transmembrane protein 3)
- POTEF (POTE ankyrin domain family member F)
- UBE2E2 (ubiquitin conjugating enzyme E2 E2)
- SLC38A2 (solute carrier family 38 member 2)
- PABPC1 (poly(A) binding protein cytoplasmic 1)
- TXNRD1 (thioredoxin reductase 1)
- SERINC5 (serine incorporator 5)
- ERBIN (erbb2 interacting protein)
- RAB7A (RAB7A, member RAS oncogene family)
- ZCCHC7 (zinc finger CCHC-type containing 7)
- MCL1 (MCL1 apoptosis regulator, BCL2 family member)
- ARIH1 (ariadne RBR E3 ubiquitin protein ligase 1)
- AHNAK (AHNAK nucleoprotein)
- SCD (stearoyl-CoA desaturase)
- RHOA (ras homolog family member A)
- EGFR (epidermal growth factor receptor)
- HMGA1 (high mobility group AT-hook 1)
- HDLBP (high density lipoprotein binding protein)
- SCFD2 (sec1 family domain containing 2)
- FOS (Fos proto-oncogene, AP-1 transcription factor subunit)
- JUN (Jun proto-oncogene, AP-1 transcription factor subunit)
- RNF213 (ring finger protein 213)
- SPIDR (scaffold protein involved in DNA repair)
- PKM (pyruvate kinase M1/2)
- AFF4 (ALF transcription elongation factor 4)
- VCL (vinculin)
- LRBA (LPS responsive beige-like anchor protein)
- ZNF207 (zinc finger protein 207)
- EIF4G2 (eukaryotic translation initiation factor 4 gamma 2)
- FAF1 (Fas associated factor 1)
- SRSF3 (serine and arginine rich splicing factor 3)
- MAGI3 (membrane associated guanylate kinase, WW and PDZ domain containing 3)
- ANKRD17 (ankyrin repeat domain 17)
- SETX (senataxin)
- EEF2 (eukaryotic translation elongation factor 2)
- ZSWIM6 (zinc finger SWIM-type containing 6)
- TBC1D22A (TBC1 domain family member 22A)
- SFPQ (splicing factor proline and glutamine rich)
- UBAP2 (ubiquitin associated protein 2)
- ACTN4 (actinin alpha 4)
- VEGFA (vascular endothelial growth factor A)
- BPTF (bromodomain PHD finger transcription factor)
- ZNF638 (zinc finger protein 638)
- HNRNPC (heterogeneous nuclear ribonucleoprotein C)
- DCBLD2 (discoidin, CUB and LCCL domain containing 2)
- HNRNPA2B1 (heterogeneous nuclear ribonucleoprotein A2/B1)
- PRRC2B (proline rich coiled-coil 2B)
- TRIP12 (thyroid hormone receptor interactor 12)
- SND1 (staphylococcal nuclease and tudor domain containing 1)
- CUL3 (cullin 3)
- UGDH (UDP-glucose 6-dehydrogenase)
- SLC12A2 (solute carrier family 12 member 2)
- SQSTM1 (sequestosome 1)
- CD55 (CD55 molecule (Cromer blood group))
- FLNB (filamin B)
- ARF1 (ARF GTPase 1)
- NF1 (neurofibromin 1)
- AGO2 (argonaute RISC catalytic component 2)
- PKP4 (plakophilin 4)
- TCF12 (transcription factor 12)
- PPP1R9A (protein phosphatase 1 regulatory subunit 9A)
- ENO2 (enolase 2)
- CRIM1 (cysteine rich transmembrane BMP regulator 1)
- SPDYA (speedy/RINGO cell cycle regulator family member A)
- ARHGEF12 (Rho guanine nucleotide exchange factor 12)
- LRPPRC (leucine rich pentatricopeptide repeat containing)
- MORF4L2 (mortality factor 4 like 2)
- IARS1 (isoleucyl-tRNA synthetase 1)
- BRD2 (bromodomain containing 2)
- IMMP2L (inner mitochondrial membrane peptidase subunit 2)
- CNOT1 (CCR4-NOT transcription complex subunit 1)
- APBB2 (amyloid beta precursor protein binding family B member 2)
- HSPA9 (heat shock protein family A (Hsp70) member 9)
- NSD1 (nuclear receptor binding SET domain protein 1)
- FNBP4 (formin binding protein 4)
- TBL1XR1 (TBL1X/Y related 1)
- LARP4B (La ribonucleoprotein 4B)
- SPRED2 (sprouty related EVH1 domain containing 2)
- SUMF1 (sulfatase modifying factor 1)
- NT5DC3 (5'-nucleotidase domain containing 3)
- MBD5 (methyl-CpG binding domain protein 5)
- MBNL2 (muscleblind like splicing regulator 2)
- RAPGEF2 (Rap guanine nucleotide exchange factor 2)
- DIP2B (DIP2 acetate--CoA ligase B (putative))
- SAMD4A (sterile alpha motif domain containing 4A)
- CARD16 (caspase recruitment domain family member 16)
- HNRNPD (heterogeneous nuclear ribonucleoprotein D)
- GSPT1 (G1 to S phase transition 1)
- APP (amyloid beta precursor protein)
- KLF12 (KLF transcription factor 12)
- LOC102724023 (glutamine amidotransferase class 1 domain containing 3B)
